# fosfosal

Organism: Homo sapiens
Source: DSigDB
Evidence: expression signature from Connectivity Map microarrays

Down in PC3 cells (2):
CALR, YWHAE

Up in PC3 cells (1):
- UTP18 (UTP18 small subunit processome component)
